Gene set: ATM knockdown 96h HEPG2
Species: Homo sapiens
Database: Enrichr library L1000 Kinase and GPCR Perturbations
Set type: genes differentially expressed after knockdown, knockout, mutation or overexpression of the named gene
Resource: https://clue.io/

Up-regulated or higher (300):
ACOX3, ADAM3A, ADGB, AFDN, AKAP6, ALPP, ALX4, AMELX, ANGEL1, APOOL, ARHGAP28, ASMT, ATN1, ATP1B4, AVP, B3GAT1, BEX1, BMAL2, BPESC1, BRINP2, BTN2A1, C19orf73, C2CD3, C5AR2, CAPN11,
CASP2, CBR1, CCDC144A, CERK, CFAP44, CFAP68, CHD1L, CHIA, CHRNB3, CHRNB4, CHRND, CLDN11, CPT2, CRACDL, CRYAA, CRYBA2, CTIF, CTNND2, CYRIB, CZIB, DAB1, DCAF10, DDB1, DDR1-DT, DGKZ,
DKFZP547G183, DLGAP4, DLST, DNAAF1, DNAH3, DNAH9, DNAI2, DOK2, DOT1L, DPF3, DRD3, EBF2, EFNA5, EIF1AX, ELOA2, ERICH1, ETFB, ETV1, FAT2, FER1L4, FLJ11292, FLT3, FN3K, FOXD3, FRAT1,
FRAT2, FSTL4, FZD9, G3BP1, GCHFR, GDPD5, GGA1, GLP2R, GLRA3, GNAT1, GNB1L, GNB3, GNGT1, GPR63, GRIP1, GRTP1, GSG1, GTPBP10, H3-4, H3C8, HCAR3, HCN4, HCRTR1, HES2, HEXA-AS1,
HMHB1, HNRNPA3P1, HOOK2, HOXC8, HOXD3, HRC, HS3ST3B1, HTR7, HUWE1, HYAL4, HYDIN, IFNA6, IGH, IGHMBP2, IKZF2, IKZF3, IL12B, IMPDH2, IMPG2, INTS13, INTS3, INTS9, IRF2BP1, ISOC1, KCNE1,
KCNH6, KCNV2, KL, KLHL12, L3MBTL1, LAMC3, LCOR, LGALS9, LGR5, LILRB1, LILRB2, LINC00588, LINC00837, LOC100127886, LOC100505960, LOC1720, LOC257152, LOC399904, LOC441204, LOC647070, LRIT1, LRRN2, LRRTM4, MAGIX, MAMLD1,
MAPK11, MCF2L2, MDH2, MGC13053, MLNR, MRPL46, MRPS22, MSRB2, MUSK, MYCNOS, NAA40, NACA2, NAG18, NDUFB6, NEIL1, NEUROG1, NLGN3, NPHP1, NPRL3, NRIP2, NXF2, OR10H1, OR7C1, OR7E19P, OR7E24,
P2RX6, PAK1, PAPOLB, PARD6B, PBOV1, PCDH11X, PCDH8, PDE12, PFDN4, PHF3, PIK3R3, PITX3, PLA2R1, PLCB2, PLCH1, POLR2J4, POU1F1, POU3F3, POU4F3, PPARA, PPFIA3, PPIAL4A, PPY2P, PRKN, PROX1,
PYY2, RAB9BP1, RAD21L1, RAP1A, RAPGEF3, RAPSN, RBMXL2, RBMY2FP, RFPL1, RGS6, RIPK1, RMDN3, RNF220, RPA4, RPL28, RPL37, RPL7, RPLP0, RS1, RTEL1, RYR1, S1PR5, SCN11A, SCN1B, SCN2B,
SEMA3D, SEMA6A, SETBP1, SIK2, SKAP1, SLC12A3, SLC15A1, SLC16A7, SLC25A31, SLC2A11, SLC4A10, SLC7A10, SLC9A5, SLITRK3, SMARCA1, SPACA1, SPATA1, SPICE1, SPO11, SRC, ST3GAL6, ST7, ST8SIA1, ST8SIA5, STK10,
SULT1E1, SUMO4, SYCE1L, TAF7L, TAOK2, TAS2R8, TBX1, TBX6, TCF15, TEX12, THAP9, TLL1, TMA16, TMCO6, TNFSF18, TNNI3K, TP53I11, TRAPPC2L, TRIM46, TRMT44, TRPC5, TTC38, TTTY2, TTYH1, TXNL4B,
UBXN1, UQCRQ, USH2A, VHL, VPS39, WDR73, WIF1, WNT3, WNT4, WWP2, ZBTB33, ZBTB7A, ZFP2, ZNF214, ZNF343, ZNF355P, ZNF362, ZNF471, ZNF613, ZNF614, ZNF674, ZNF780B, ZNF81, ZSCAN2, ZXDB

Down-regulated or lower (300):
AAR2, AARS1, ABCA7, ABCD4, ADAMTS13, ADAMTS2, ADGRG3, ADRA1A, ALKBH1, AMMECR1, AMPH, ANKLE2, ANKRD1, AP2S1, AP4S1, ART1, ATG3, ATP6V0A2, B4GALT7, BACH2, BCAP29, BCAT1, BCKDHB, BCL9, BICRAL,
BORCS6, BUB1, C1QTNF1, C1QTNF3, CACNA2D1, CALCB, CAMKK2, CBX5, CCN6, CCR6, CDC14A, CDC7, CER1, CERT1, CHRNA4, CHRNB2, CHST11, CIITA, CLPP, CLSTN2, CLTA, CLTB, COIL, COL5A2, COL8A1,
COMMD4, COMMD9, CORT, CPN1, CRCP, CRYGB, CSF2, CTNS, CXCR6, CYP20A1, DDX17, DDX28, DDX47, DICER1, DLG5, DNAJC16, DYRK2, E2F6, EEF1A1, EGFR, EGLN1, EIF1B, ELOVL5, ELP3, EPS8L3,
ERG28, ERMAP, ERP44, EVI5, EXOC6B, EXOSC2, F2RL3, FABP2, FASTKD2, FCAR, FMO1, FOXRED2, FPR1, FRMD4B, GFI1B, GFOD2, GLG1, GMEB2, GNAS, GPATCH1, GPN1, GPR107, GPR143, GPR171, GPR22,
GRM1, GUCA1B, GYPB, H4C1, HAND2, HERC4, HEXA, HIF1A, HIVEP3, HOXB3, HOXB8, HSD17B14, HSPH1, HTR5A, IFT25, IKBKE, INPP5B, INPPL1, IQSEC3, IRGC, ITGB1, ITGB1BP1, JAK3, KAT8, KCNA5,
KCNK10, KDELR3, KIAA1549L, KIF18A, KIF1C, KNOP1, KRT18, KRT36, KRT84, LDHC, LEPROTL1, LGALS1, LIG1, LILRP2, LIMK1, LIMK2, LMAN2, LOC79999, LRCH4, LSG1, MACF1, MACROH2A1, MAGED2, MAN1A2, MAP2K2,
MARS1, MCM3, MEA1, MED13L, MEPE, MGAT5, MICU2, MIR622, MKS1, MMP24, MON2, MRE11, MT1X, MTMR4, MTMR8, MTNR1B, MYDGF, MYO19, NAA80, NAGLU, NCBP1, NDUFA9, NME8, NOL12, NOL4,
NOP56, NPTXR, NRXN2, NUP188, NUP37, OSM, P2RY1, PAGR1, PAOX, PART1, PCNA, PCYT1A, PDCD10, PDE2A, PES1, PGM5, PHLPP2, PICALM, PIGH, PKD2L1, PKDREJ, PLA1A, PLD1, PLSCR3, POLR1E,
POLR2C, POMGNT1, POMT1, POP7, PPM1B, PPP6R3, PRDM16, PRKAB1, PROS1, PRPF38B, PSMD2, PSPN, PTPN3, PTPN6, PTPRR, PURG, RABEP2, RABIF, RAP1B, RASSF7, RECQL4, RETSAT, RHBDD3, RNF138, RNF25,
ROBO4, RPL15, RPL19, RPS12, RRP1, SDF2L1, SEMA4D, SFT2D2, SGTA, SLC1A1, SLC24A1, SLC25A16, SLC33A1, SLC38A12, SLC38A2, SLC61A1, SLC6A13, SLCO1B3, SMAD4, SMAD9, SMC2, SMC5, SNRNP25, SOS2, SPAG7,
SPRY2, SSTR1, STOML1, STYK1, SYNGR3, SYNJ2, SZRD1, TBC1D17, TBC1D29P, TBX19, TBXAS1, TDRD3, TEDAR, TFEB, TFIP11, TGM4, THAP1, THOC7, THTPA, TMX2, TNFRSF17, TNFRSF21, TOLLIP, TOR1A, TRAF2,
TRBV10-2, TRIM3, TRIP10, TSN, TSPO2, TUBA3D, TUBB1, TYW1, TYW2, UBOX5, UNC5C, URM1, USP19, VAX2, VPS26C, VSTM4, VWA7, XPA, YARS2, ZC3H13, ZDHHC3, ZER1, ZFYVE26, ZNF544, ZNRF4
